Organism: Mus musculus
Source: Enrichr library RNAseq Automatic GEO Signatures Mouse
Set type: genes differentially expressed between conditions of a GEO RNA-seq study

Up-regulated or higher (250):
Haus2 Rorc Selenok Atp1a3 Apbb1 Rps3a2 Nkg7 Slc4a11 Gm10171 Rgs1 Rpl18a-ps1 Fbxo33 Ccl3 Cd300lf Snx18 Tgm2 Pkig Gpn3 Abcc3 Sirpb1b Vat1 Gm2026 Uck2 Arhgap6 Tirap
Samd15 Gm15801 Pi4k2b Iglv1 Gm14336 H3f3b Gm8624 Pde12 Zfp622 Gm5641 Igkv15-103 Slco4a1 Fcna Dusp5 Tasl Gm8752 Zfp968-ps Lamc1 Alpk2 Tmem267 Trim69 Immp2l Wsb1 Nectin1 Gm8783
Cep43 Rnf4 P2ry10 B4galnt4 Rps2-ps10 Cnbp Tra2a Gm11824 Srsf3 Chchd10 Itgad Colec12 Gm36189 B3gnt5 Plk3 Ccdc88a Prr5 Zfp969 Oat Bcl10 Tpst1 Myo5a Lilrb4a Klf16 Chsy1
Il12rb2 Rpl13-ps1 Tra2b Gm15596 Srfbp1 Hspa2 Rpf1 Slc25a25 Odc1 Pmaip1 Slc3a2 Ndrg1 Il10 Hes1 Mcoln2 Gcnt1 Adam8 Ighv4-1 Smim3 Ifng Nfkbiz Trib1 Nucb2 Gm5786 Oser1
Ifrd1 Erdr1x Lzts3 Dnase1l3 Ikzf3 Spty2d1 Myo1c Cdt1 Coq10b Rpl27a-ps2 Vcam1 Gm44790 Rpl23a-ps1 Rnf19b Gm8741 Atg101 BC035044 Trav9n-4 Mafg Iglc1 Chd9 Hip1 Ptgs2 Gzmb Pim1
Cxcr4 Klf10 Amd1 Dipk2a Rnf7 Sack1d Hmox1 Tex30 Foxd2 Zfp1003 Gm7008 Irf4 Renbp Lrrn4cl Plek Znhit3 Cd300lb Ly6c2 Snx10 Errfi1 Nynrin GM21967 Hspa5 Wdr45b Ston2
Cldn34c1 Slamf7 Rps19-ps4 Nxpe4 F2r Sema7a Xlr Gvin-ps2 Adgre1 Mthfs Metrnl Med29 Pakap Snx9 Igkv17-121 Cxcl10 Taf5 Lrp8 Iscu Gbp3 Arf4 Eif4ebp1 Klf11 Lmna Sub1
Mroh2a Ctnnal1 Cntnap1 C1qb I830077J02Rik Capn11 Gm17971 Evpl Usp46 Ptprj Ing3 Vamp3 Fzd5 Irf8 Cd36 Myadm Pnldc1 Ighv1-15 Chml Got1 Elf5 Ppp1r2 Trav13d-3 Coro2a Miga1
Ighv3-6 Nhsl3 Gm10356 Wdfy3 Rps3a3 Rem2 Cdkn1a Rnf113a2 Dpm1 Snx8 Gm12966 Gla Snx5 Gm20689 Trip10 Asb2 Nfil3 Tubb2b Lmo4 Sack1g Fbxw11 Gm26920 Id2 Ubb-ps Slc35e4
Anxa4 Slc7a7 Phf13 Gadd45b Trav7-3 Gm5218 Rora Rell1 Cd69 Apmap Gpr183 Macir Tbkbp1 Ighv1-53 Ubald2 Cacna1i Xbp1 Sowahc Morf4l2 Abt1 N4bp3 Tinf2 Opn3 Slc6a8 Zfp91

Down-regulated or lower (250):
Asah2, Adamtsl4, Arb2a, Bclaf3, 2610008E11Rik, Zfp607a, Sdr42e1, AI846148, Zfp3, Trit1, Ppm1b, Dnase1l2, Zfp748, Fbxo28, Trav12n-2, Lrrc8a, Tmem229b, Rps27a-ps1, Itga4, Sla2, Wdr11, Zswim3, Lig3, AI837181, Col23a1,
Stambpl1, Traf3ip3, Zbtb9, Haghl, Rhof, 6330549D23Rik, Cln3, Fastkd5, Shprh, Zfp11, Akap17b, Smoc1, Mdp1, Tspyl4, H2-K2, Slc35b3, Adamts6, Wdr41, Wscd2, Sema4f, Xlr3b, Bbs9, Nfia, Phf14, Pde11a,
Dbt, Miip, Clec2d, Lpar5, Vps33b, Fahd1, Colq, Aff3, Phf8, GM20499, Hspa1a, Heatr5b, Nsg2, Pgs1, Ube2h, Relt, Zfc3h1, Timp2, Xlr3a, Gm6882, Kbtbd11, Fmo5, Eno2, Fam117b, Zbtb7b,
Espn, Pink1, Oas1c, Map7, Mbp, Snx19, Cmya5, Nxpe3, Ndst1, Ccs, Gm28035, Pecam1, Gm37240, Ifit1bl2, Armc7, Gm13081, Tnfsf8, Tmem221, Tha1, Trim5, Paqr7, Inpp1, Oas1b, Rab37, Osm,
Zfp688, Rasgrp4, Celf1, Dennd1c, Pxmp4, Cd101, Gm10548, Zfp968, D17H6S53E, Extl3, Zfp280b, Olfml3, Tfdp2, Stat1, Ctse, St6galnac3, Ttc38, Arhgap9, Slc28a2, Gimap4, Cd4, Fan1, Arhgef10, Zfyve1, Cd96,
Naa60, Abtb3, Gm5940, Cbr1, Parp3, Pim2, Tnfrsf14, Sigirr, Mx1, Gm5619, Cgref1, Nat8f4, Mxd4, Tlr1, Narf, Hif3a, Pgghg, Gm6793, Pcgf1, Gm15267, Sv2a, Fam174b, Pdcd4, Arrdc4, Bcdin3d,
Hectd2, Brd3, Gimap1, Pced1b, Trip12, Cyria, H2bc21, Nudt18, Rps13-ps4, Gm12671, 1600014C10Rik, Nlrc3, Vps26b, BC037034, Gm10359, Dyrk1b, Crlf3, Ap1m2, Rassf2, Zswim1, BC025920, Slfn1, Tnf, Parp11, Gm43302,
Leng1, Fam53b, Phyhd1, Tmem71, Gm1972, Zscan2, Mst1, Ccdc125, Mcoln3, Ccr7, Zfp810, Gpr18, Arhgap30, Mansc1, Il16, St8sia1, Ifih1, RP23-179K7.3, Dync2h1, Bfar, AC168977.1, Gatd1, Fam168a, Lmntd2, 0610030E20Rik,
Cyp4v3, Sidt1, Cyth3, Slc2a9, Vps33a, Gli1, Cnot8, H2bc18, Arf3, Prkacb, Hsh2d, Zfp605, Tmppe, Chdh, Lpar6, Trav12d-2, Pigc, Zbtb1, Zfp69, Mmab, Nit1, BC147527, Tnik, Zfp418, Asb8,
Mfsd8, Gm14173, Dtx1, Mrtfa, Dapl1, Limd2, Usp28, Exog, Rfx5, Zfp689, Hspa1b, Sertad3, Lta, AW146154, Sesn3, Gm28437, Rpl9-ps6, Tmc6, Trmt1l, Exoc8, Abcg3, Ndor1, Sirt4, Slc41a3, Tbcel

Set: Bach2 Critical Negative Tfh GSE123350 1
Study: GSE123350
